Gene set: CPC013 NPC 24H-s1154-10.0
Species: Homo sapiens
Database: Enrichr library LINCS L1000 Chem Pert
Set type: genes differentially expressed after treatment with a drug or compound
Resource: https://clue.io/

Up-regulated or higher (37):
- AKAP13 (A-kinase anchoring protein 13)
- ASCL2 (achaete-scute family bHLH transcription factor 2)
- ASCL3 (achaete-scute family bHLH transcription factor 3)
- ASRGL1 (asparaginase and isoaspartyl peptidase 1)
- ATP1B1 (ATPase Na+/K+ transporting subunit beta 1)
- C2CD2 (C2 calcium dependent domain containing 2)
- CDC14B (cell division cycle 14B)
- CDH3 (cadherin 3)
- CEBPZ (CCAAT enhancer binding protein zeta)
- CHIC2 (cysteine rich hydrophobic domain 2)
- COMMD8 (COMM domain containing 8)
- COPS7B (COP9 signalosome subunit 7B)
- DNMT1 (DNA methyltransferase 1)
- EGFR (epidermal growth factor receptor)
- FERMT2 (FERM domain containing kindlin 2)
- FGFR3 (fibroblast growth factor receptor 3)
- FOSL1 (FOS like 1, AP-1 transcription factor subunit)
- FOXN3 (forkhead box N3)
- H2BC8 (H2B clustered histone 8)
- HUS1 (HUS1 checkpoint clamp component)
- IARS2 (isoleucyl-tRNA synthetase 2, mitochondrial)
- IL6ST (interleukin 6 cytokine family signal transducer)
- KLHL9 (kelch like family member 9)
- MTA1 (metastasis associated 1)
- NHLRC2 (NHL repeat containing 2)
- NPHP4 (nephrocystin 4)
- PIP (prolactin induced protein)
- PIP4K2A (phosphatidylinositol-5-phosphate 4-kinase type 2 alpha)
- PRX (periaxin)
- PTMA (prothymosin alpha)
- RFPL2 (ret finger protein like 2)
- RPAP1 (RNA polymerase II associated protein 1)
- SERPINB13 (serpin family B member 13)
- SFRP1 (secreted frizzled related protein 1)
- SRC (SRC proto-oncogene, non-receptor tyrosine kinase)
- TJAP1 (tight junction associated protein 1)
- YME1L1 (YME1 like 1 ATPase)

Down-regulated or lower (51):
ACADL, ADCY2, ADSL, AGO2, ARHGEF6, ART3, ATP4B, AVEN, BCR, C6orf62, CA14, CCNF, CD7, CD86, CDC42, CIB2, CLDN7, COL16A1, DHRS2, DLEC1, DNAJC9, EHBP1, ESYT1, ETAA1, FBXL12,
FUBP1, FZD1, GABRA4, GPRASP3, GRN, GULP1, HBS1L, ITGB3, LPAR2, LST1, NR2F6, NRG1, PAPPA2, PGRMC1, PIGB, PMPCA, PNLIPRP2, RARB, RRN3, SEC61A2, SHTN1, SNTB2, SNX13, ST3GAL6, TXNRD1,
ZMYM2
